# Pioglitazone_HepG2/C3A

Organism: Homo sapiens
Source: Harmonizome dataset Tahoe Therapeutics Tahoe 100M Perturbation Atlas
Set type: drug perturbation
Association: gene-drug perturbation associations by differential expression of gene following drug perturbation
Measurement: gene expression by RNA-seq

Pioglitazone perturbation in HepG2/C3A cell line (Tahoe Therapeutics)

Increased expression (100):
SERPINE1 ERRFI1 PLOD2 DSPP ENO1 ITGA2 SPTBN1 FNDC3B HSP90AB1 GBE1 PABPC1 RALGAPA2 FN1 EIF3A TF VEGFA AFDN HSPD1 CCL20 ELL2 EEF2 PEG3 CANX ERO1A APLP2
P4HA1 DDIT4 SCD HSP90AA1 MDM2 MYH9 TNS1 PTPN12 TPT1 LRRTM4 SDC4 RPL11 PTK2 KDM3A HNRNPU EEF1A1 PGK1 TOP1 PHF3 INSIG2 MACF1 ACTR3 MED13L C3 FHIP1A
ATRN WDFY2 ARFGEF3 PRELID2 HNRNPA1 ASPH PTTG1IP ITGA6 DHRS2 KDM7A RAB1A NPM1 DYRK1A DSCAM HNRNPR QKI SPAG9 ADAM9 EPS8 WAC HELZ MAN1A1 FOXO1 HNRNPA2B1 ARHGEF12
EIF4B DIP2B NFAT5 RBPJ BNIP3L HSP90B1 HLF SF3B2 PHIP HSPH1 DNAJC5 EPB41L2 UBA6 RBM25 MAP3K2 SOD2 BHLHE40 MXI1 KIF1B ARID2 RREB1 HOOK2 MCL1 SBF2 GDI2

Decreased expression (100):
IGF2, SERPINA1, GPC6, MAML2, EHBP1, APOA2, TIMP1, SERPINA3, FARP1, DLC1, RERE, SNTB1, NPAS2, MAGI2, SOX5, ZBTB20, GPC3, NKD1, LMCD1, PTCHD4, ITPR2, APOB, OSBPL10, EGR1, GAPDH,
ROCK2, GMDS, SCN9A, TRIM26, SRGAP1, ARID1B, TMSB10, FRMD5, SOX6, UBE2D2, DNAH17, RAPGEF5, ITGAV, FAM135A, GCC2, CDH2, DST, ZFHX3, ABCC2, NHSL1, RASGRF2, PAWR, ZMYND8, PTPRG, HMGA2,
ACTN4, TMEM123, CNKSR3, CDK6, SYN3, UBASH3B, SPIDR, LRMDA, ASXL2, HDAC4, CSGALNACT1, PPP1R9A, TRMT11, PHF21A, VTI1A, STAT1, DCDC2, STXBP5, ERC2, ZCCHC7, LPP, FTL, RTN4, CADM1, RPL36,
CAMK2N1, CTDSPL, DHRS3, ITIH5, MARCKS, EIF2S2, C6orf62, RASAL2, AHR, RIC8B, RRBP1, FABP1, ACSS3, NCOA7, ROBO1, GPAM, SMYD3, IER3, NABP1, BLCAP, MAP4, CP, MALRD1, SH3D19, THBS1
